Organism: Homo sapiens
Source: Enrichr library RNA-Seq Disease Gene and Drug Signatures from GEO
Set type: genes differentially expressed between conditions of a GEO RNA-seq study
Resource: http://www.ncbi.nlm.nih.gov/geo/

Up-regulated or higher (497):
EIF4EBP2, GSN, MAN1A1, ITGB5, CCDC69, ZBTB47, ANTXR1, NAP1L1, FGF7, FHL1, SLC44A1, STON1, ESYT2, ADAMTSL4, TMTC1, AL513122, SMG1, MAT2A, RPL7, STEAP1, STT3B, FAT1, COL18A1, HSPA5, ITM2B,
S100A4, MFSD1, DDX3X, SH3PXD2A, USP47, PAPPA, KLF13, VCAN, SNAI2, HSP90B1, NIBAN2, APBB2, PARVA, PFKFB3, PLEC, ZCCHC24, HIGD1A, SERPING1, CSRP1, MINDY2, SAT1, MACF1, CORO6, CCDC80, TCF21,
ENDOD1, LAMA4, FKBP5, RPL22, FBXO32, TPI1, STEAP2, EIF4A1, UGP2, CPT1A, CAST, TAGLN, LRP1, IRS2, EIF4G2, ZFP36L2, SPON1, ACTG2, GAPDH, NTN1, TAGLN2, SPOCK1, GPX3, STC2, RPS27A,
C1orf21, EIF1, CYTH3, RPS17, ARHGAP29, SYNPO2, SSB, RPL10, PFKL, CDC50A, COL8A1, ALCAM, IGFBP4, ACTR2, NID1, ACTN4, RPS3A, ACTA2, CCN1, ROCK1, PRPF8, KLF9, LAMB1, ERBIN, PDGFRA,
HEG1, ADD3, STOM, RARRES1, LDHB, CAMK2N1, CALU, PTX3, FGFR1, MBNL1, GNB4, RPS11, PLXNA4, TPT1, SCN7A, EOGT, ACTG1, RCAN1, IGFBP2, DDR2, C1R, RPS6KA2, TRAM1, IQGAP1, YBX3,
TMEM47, IL1R1, MORF4L2, GCLM, CAPZB, RPS18, APCDD1, LEPROT, TLN1, TLE5, CD82, CITED2, SELENOP, RPL15, GLUL, CFH, RAD21, LBH, RPL41, NCKAP1, ANXA4, PHC2, RAB11FIP1, SCARB2, PKD1,
EIF4G1, CCNI, LPP, PGK1, TNS1, CFLAR, IL6ST, EEF1A1, ADH5, CALCOCO1, GLS, MT-CYB, MORF4L1, KTN1, LARP1, CLK1, MAP4K4, SPTSSA, C7, DCN, NR1D2, MYL6, BIRC6, ITGAV, ANGPT1,
FAT4, TAOK1, CALCOCO2, TACC1, TPM4, PDLIM5, UBR5, G3BP1, BMPR2, RAB13, RAB31, CD302, UHMK1, CLIP1, MATN2, PXDN, TNXB, GPRC5B, HUWE1, ALDOA, SEC62, PRUNE2, CSDE1, OGN, ATP2A2,
DHCR24, CLTC, CDV3, NBL1, SFRP1, ABCA6, MTDH, SERPINA3, PSAP, OSMR, FLNB, FAM20C, PPP1CB, USP33, SCARA5, STC1, GALNT15, SNRNP70, ABI3BP, KIF5B, SYNE1, CTHRC1, PEAK1, DST, ANXA6,
CTNNB1, ECE1, BNIP3L, SGCB, KIF13A, LMCD1, RPL37A, MFGE8, USP9X, MCL1, COL4A1, H6PD, ARPC5, CNN2, FOXO3, CELF2, ANTXR2, SRRM2, HNRNPU, PRKDC, RRBP1, MRGPRF, SUN2, MMD, ARHGEF12,
REV3L, CTNND1, SAMHD1, KLHL21, SOS1, RAI14, ASAP1, STARD7, HIF1A, CRIM1, TXNRD1, TRIP12, LMOD1, ADH1B, DSTN, DLG5, SPTAN1, DUSP1, RPL13A, DENND2A, PCYOX1, ITGBL1, WDR1, TWSG1, COL5A2,
MAOA, TJP2, SERINC1, MAVS, AOX1, RPL21, ATP1A1, SAMD4A, SLC25A36, VCL, CLIC4, SGK1, FBLN1, FBN1, UBE2H, LTBP1, CAV1, RPL18A, ATP2B1, RPS19, MGAT1, FSTL1, TKT, GPM6B, SPARCL1,
ITPR1, CYBRD1, SMIM14, PYGB, ADAMTS5, BNIP3, ADAM9, DDX5, NPR3, ZNF395, TEX2, TPM2, ENAH, NEXN, SH3D19, QKI, PALLD, ACTN1, TGFBR1, MYO1C, MTSS2, IGF2R, RPLP0, SH3PXD2B, ZEB1,
PDGFRB, EEF2, ABCA8, DAAM2, RPS23, COL14A1, TIMP3, EIF3A, SHC3, PIK3R1, PCSK2, TIMP2, ARL6IP5, CAT, TMT1A, PHLDB1, ANKRD28, ARHGAP21, PALM2AKAP2, TRAK2, CRTAP, AKAP13, GALNT10, AFF4, DSE,
WIPI1, AKR1C1, CHD3, DYNC1H1, RPL3, SRPX, DDX17, MTPN, PER1, TM9SF3, CORO1C, ADD1, ASPH, ACTB, PGAM1, ATP13A3, FBN2, HIPK3, TCEAL9, BZW1, WNK1, TEAD1, USP53, TNPO1, CALD1,
TFRC, ANXA2, ATL3, SVEP1, FSTL3, SLC16A7, MYADM, LAMA2, COL4A2, CNN3, KANK2, SLC16A3, MYH9, TPM1, ALDH2, SETD7, MYL12A, RPS14, TSC22D1, RPL8, ERGIC1, HNRNPA1, CTSB, ITGB1, AHNAK,
LDHA, ADARB1, SLC38A2, ENO1, RPS12, HNRNPA2B1, CTDSP2, NUFIP2, NNMT, PTPN11, PRKAA1, HIPK2, ZYX, TGFBR2, TSC22D3, LXN, RPL5, KIF1C, MT-ND5, NPEPPS, AGO2, SEMA3C, ROCK2, RPL31, TAF15,
YAP1, SORT1, GBE1, RPL39, EIF4A2, CCN2, TBC1D16, SMARCD2, RPL4, FERMT2, SRSF11, CRISPLD2, EDIL3, SERBP1, HNRNPH1, MT-ND6, YWHAZ, STAT3, LRIG1, UBC, EMP1, CNOT12, NOTCH2, CPNE3, PRKAR1A,
TMBIM1, ACTR3, SERPINF1, TMBIM6, ADGRD1, HEATR5A, CAVIN1, SETX, DNAJB4, LAMC1, ERRFI1, GASK1B, FLNA, C1S, RPS3, CPD, S100A6, LPAR1, PTGS1, CAP1, HP1BP3, RPS6, ZHX3, FNDC3B, MSRB3,
SULF1, HNRNPF, CREB3L2, ATXN1, ADAMTS1, IGF1R, PRRC2B, LASP1, ABCA1, EIF4B, ANPEP, SPTBN1, TCEAL4, RPS10, MT2A, DEPP1, SCRN1, VGLL3, CALM1, PTPRG, RHOBTB3, SERF2

Down-regulated or lower (496):
OLFML1, MFAP4, AKAP12, TUBA1C, ETHE1, LHFPL2, NBPF14, SREBF2, RASSF2, CDK5RAP2, SLC4A7, CCDC85B, EFEMP1, PGRMC1, PDE4DIP, MDM2, AC240274, GREM1, HLA-A, APPL2, NAV2, VIM, RACK1, PKM, STMN3,
PLIN2, MAPK3, NCSTN, SH3BP4, COL1A2, SEMA5A, FZD7, CPA4, PCNA, RALY, PDGFD, FST, RGPD6, CAPNS1, CALR, MYO18A, FTH1, SVIL, TPGS2, PPIB, PRELP, ITIH5, CDKN2B, SPON2, SNX18,
MAP1A, SERPINH1, BPGM, HLA-C, NGRN, MMP1, TNFRSF19, SLIT3, WNT5A, TTYH3, PLXDC1, CLDN11, C4B, AP3D1, LUM, SEC61A1, PHTF2, EPAS1, TMEM200A, MATR3, GNPDA1, CDH11, MID1, MARCKS, TNFRSF11B,
NEK10, NR3C1, DDB1, CD63, DAB2, GNPTAB, NACA, AP2M1, P3H1, EFEMP2, FTL, ACAD11, GFRA1, TNC, SECTM1, CTTN, CKAP4, PSG5, ARRDC4, PIEZO1, BGN, HGF, RBM43, PRSS35, AGT,
COPRS, LGALS3BP, CYB5R3, MAGED1, CDH6, RPL26, C12orf75, F2RL2, NIPAL3, RP11-572P18, TOMM34, TNS3, PPDPF, MAMLD1, S100A13, THBS2, TMSB10, HSPB6, LAMA5, FAM234A, LOX, SMTN, SH2D4A, SMAD3, MT-CO3,
SLC39A10, NUPR1, ALDH1A1, HEXA, RND3, ADAMTSL1, GDF5, GLMP, PHLDA1, TSPAN3, SIX1, ATP2B4, CLMP, MMP14, COL6A6, ATF5, SPARC, RHOJ, RHOA, SOD2, S100A11, MXRA8, CD44, CALM2, HMGA1,
B4GALT1, LOXL1, MMP2, HSPB1, RANBP3, PSG4, PLPP3, FMOD, PGF, NIBAN1, GPC1, ZFP36L1, COL3A1, PSAT1, SQSTM1, SGCD, UBB, AKNA, DPT, MAP1B, HIBADH, VAT1, RECK, VEGFC, CEMIP,
ECM1, HSPA1B, PLK2, ITGA7, RPL23AP42, POSTN, XPO7, SOD3, IGFBP5, ITGB1P1, RPL36A, ARHGEF40, EPRS1, IRF2BPL, GPNMB, FMO3, GARS1, CPXM2, UNC5B, CCN4, SESN1, RAPH1, MTRNR2L1, HSP90AA1, TMEM119,
ITGB8, AKR1B1, TNFAIP2, CRABP2, RPL28, POLR2L, WASHC2A, SLC3A2, IGDCC4, OPTN, HLA-B, RNH1, LTBP4, CSPG4, NCAM2, SESN2, SMURF2, TBX18, DAAM1, CTSK, SLC7A5, RBM3, FN1, MDGA1, RPL19,
GDF10, PAM, ROBO1, PRPS1, SLC35E2B, LOXL2, RARRES2, RPL12, PLAU, FBLN5, VSIR, CTSH, AP1B1, LAYN, MYL9, MT-CO2, MAN1C1, TENT5A, MAST4, XPC, RGMB, LGALS3, LARGE1, RPS2, CALM3,
ACKR4, NOMO3, TUBA1A, MEIS2, NPC2, IARS1, LRIG3, TUBB3, PIK3R2, KCNK15, ENPP2, COL6A2, TGFB1, MTATP6P1, CCN3, SLC9A7, PCDH18, MTRNR2L8, ADAMTS14, ISCU, CCL11, NFIX, TIMP1, WNT2, HSPB7,
TCTN3, ENG, ATF4, PRSS12, FRMD6, PRRX1, SNX9, NEDD4L, CHN1, GPC6, UACA, C14orf132, CXCL12, SFRP4, PKIG, ABR, OSBPL8, PRSS23, BACE1, RPL18, CNTNAP1, CDKN1A, LTBP2, STIM2, FAM107B,
TRIOBP, OLFML2A, MEGF6, LAMB2, EXOC6B, ARL4C, MTRNR2L12, MEST, VDR, MT-CO1, ATP1A2, TNIK, TRPA1, PDIA4, MTRNR2L6, CCL2, JUND, LY6E, EDA2R, COL6A1, KCTD12, CLU, THSD4, PERP, MYO1D,
ACSL3, LAMP1, RBMX, PLXNB2, FDXR, TPP1, AP2B1, LRRC32, LOXL4, IGSF10, MYLK, ITGA11, ANXA11, HSPA8, CREB3L1, ISLR, CTNNAL1, GNS, TUBB, DSEL, PLEKHA4, HSP90AB1, COL6A3, GXYLT2, WARS1,
DPP4, BDKRB2, GBA1, DRAM1, PHLDA3, APOE, ADAM12, GLDN, BMPER, HSPA1A, FMN1, PEA15, FILIP1L, SDC4, SCARA3, CD276, RAB7A, VASN, OSBPL3, THY1, SCD, POLR2E, YARS1, GPX4, GADD45A,
LMNA, SRSF2, TXNIP, PPIP5K1, MYOF, PIM1, LGALS1, S1PR3, OSBPL1A, PVR, PTDSS1, MXRA5, NQO1, XPOT, PRNP, CAPN2, CES2, SERPINE2, NBPF10, MARS1, AC090094, JUN, PLXNC1, TBC1D2B, PTN,
RGL1, AEBP1, PLD3, OMG, CCDC14, HEXB, CCN5, ABL1, ANGPTL2, VCAM1, BMP2K, GOLM1, FLNC, ZMIZ1, NPM1, PCOLCE, MT-ND1, PLEKHO2, ARHGEF2, MT-ATP8, NYNRIN, SOCS3, ATP6V0D1, ANK2, CTSD,
MT-ND2, SEL1L3, GALNT5, MT-ND4, KIRREL1, RP11-777B9, CFB, ARHGAP20, TGFBI, EXT1, RASL12, GALNT16, PXN, RPL32, TUBA1B, ASPN, TUBB4B, RPL6, ARHGEF3, QSOX1, QPRT, PTGIS, PPP2R1A, GRN, PTK7,
DCTN1, CTSA, ITPKB, CD59, RPL27A, SREBF1, RPS15, RAP2B, PDIA3, GRAMD4, GNAS, RPS2P5, KIT, RPL13, NCDN, LRRN4CL, UCHL1, EGFL6, COLEC12, PODN, COL12A1, PDE5A, TRIM8, MR1, SMPD1,
SEC31A, ADAMTS12, IGF2, RDH10, DNASE1, MGAT5, DMKN, PHGDH, IRAG1, CACNA1C, COL8A2, CDKN2A, NFATC4, CD248, ADGRA2, DDIT3, RBPJ, FHOD3, TMSB4X, GPX8, MTCL1

Set: Albuterol Human Airway Smooth Muscle Cells 1uM-18hrs GSE52778
Study: GSE52778
